CPC009 MCF7 24H-BRD-K26304855-10.0
Homo sapiens, Enrichr library LINCS L1000 Chem Pert

Set type: genes differentially expressed after treatment with a drug or compound
Resource: https://clue.io/

Up-regulated or higher (128):
- OLFML2B (olfactomedin like 2B)
- PLP2 (proteolipid protein 2)
- PRDM5 (PR/SET domain 5)
- P2RY2 (purinergic receptor P2Y2)
- ITPK1 (inositol-tetrakisphosphate 1-kinase)
- HUNK (hormonally up-regulated Neu-associated kinase)
- LRTM1 (leucine rich repeat transmembrane protein 1)
- P2RY14 (purinergic receptor P2Y14)
- FAM234B (family with sequence similarity 234 member B)
- MPP3 (MAGUK p55 scaffold protein 3)
- ST3GAL6 (ST3 beta-galactoside alpha-2,3-sialyltransferase 6)
- RBCK1 (RANBP2-type and C3HC4-type zinc finger containing 1)
- NOX4 (NADPH oxidase 4)
- SIGLEC8 (sialic acid binding Ig like lectin 8)
- NRXN2 (neurexin 2)
- EPCIP (exosomal polycystin 1 interacting protein)
- COPS8 (COP9 signalosome subunit 8)
- OPRPN (opiorphin prepropeptide)
- PRDM9 (PR/SET domain 9)
- PGRMC1 (progesterone receptor membrane component 1)
- MAP4K5 (mitogen-activated protein kinase kinase kinase kinase 5)
- NR3C1 (nuclear receptor subfamily 3 group C member 1)
- NOX5 (NADPH oxidase 5)
- COPZ1 (coat protein complex I subunit zeta 1)
- ASCC1 (activating signal cointegrator 1 complex subunit 1)
- IGF2R (insulin like growth factor 2 receptor)
- UBQLN2 (ubiquilin 2)
- ID4 (inhibitor of DNA binding 4)
- KLHL20 (kelch like family member 20)
- ITGB3 (integrin subunit beta 3)
- COCH (cochlin)
- PTMA (prothymosin alpha)
- KDM4A (lysine demethylase 4A)
- DLGAP1 (DLG associated protein 1)
- HAVCR1 (hepatitis A virus cellular receptor 1)
- TM4SF1 (transmembrane 4 L six family member 1)
- PAX4 (paired box 4)
- APOBEC3A (apolipoprotein B mRNA editing enzyme catalytic subunit 3A)
- ULK2 (unc-51 like autophagy activating kinase 2)
- PATJ (PATJ crumbs cell polarity complex component)
- DTNA (dystrobrevin alpha)
- IGF1R (insulin like growth factor 1 receptor)
- CHN2 (chimerin 2)
- HSPG2 (heparan sulfate proteoglycan 2)
- IFNW1 (interferon omega 1)
- IL6ST (interleukin 6 cytokine family signal transducer)
- ZWINT (ZW10 interacting kinetochore protein)
- PRPF18 (pre-mRNA processing factor 18)
- ZWILCH (zwilch kinetochore protein)
- TG (thyroglobulin)
- CCND2 (cyclin D2)
- LETM1 (leucine zipper and EF-hand containing transmembrane protein 1)
- NPAS2 (neuronal PAS domain protein 2)
- NOS2 (nitric oxide synthase 2)
- NPFFR1 (neuropeptide FF receptor 1)
- INO80B (INO80 complex subunit B)
- COPS7B (COP9 signalosome subunit 7B)
- WSB2 (WD repeat and SOCS box containing 2)
- CASP1 (caspase 1)
- PPP6R1 (protein phosphatase 6 regulatory subunit 1)
- NPR2 (natriuretic peptide receptor 2)
- APOA1 (apolipoprotein A1)
- ENDOU (endonuclease, poly(U) specific)
- WFDC8 (WAP four-disulfide core domain 8)
- LAG3 (lymphocyte activating 3)
- CD44 (CD44 molecule (IN blood group))
- IDH3A (isocitrate dehydrogenase (NAD(+)) 3 catalytic subunit alpha)
- HBB (hemoglobin subunit beta)
- POU3F2 (POU class 3 homeobox 2)
- PIGF (phosphatidylinositol glycan anchor biosynthesis class F)
- SHTN1 (shootin 1)
- AGER (advanced glycosylation end-product specific receptor)
- RBM42 (RNA binding motif protein 42)
- SPICE1 (spindle and centriole associated protein 1)
- HNRNPA3 (heterogeneous nuclear ribonucleoprotein A3)
- TBC1D1 (TBC1 domain family member 1)
- RETSAT (retinol saturase)
- LOXL2 (lysyl oxidase like 2)
- NPHS1 (NPHS1 adhesion molecule, nephrin)
- ID3 (inhibitor of DNA binding 3)
- HUS1 (HUS1 checkpoint clamp component)
- PPFIBP2 (PPFIB scaffold protein 2)
- CACNA1I (calcium voltage-gated channel subunit alpha1 I)
- KCNA3 (potassium voltage-gated channel subfamily A member 3)
- ERBIN (erbb2 interacting protein)
- ARHGAP19 (Rho GTPase activating protein 19)
- KLK13 (kallikrein related peptidase 13)
- ATOSB (atos homolog B)
- ATP6V0A1 (ATPase H+ transporting V0 subunit a1)
- NPAS1 (neuronal PAS domain protein 1)
- CARD10 (caspase recruitment domain family member 10)
- WNT7A (Wnt family member 7A)
- NR3C2 (nuclear receptor subfamily 3 group C member 2)
- ADAM17 (ADAM metallopeptidase domain 17)
- CEP76 (centrosomal protein 76)
- ARID4B (AT-rich interaction domain 4B)
- PLCE1 (phospholipase C epsilon 1)
- MRPL24 (mitochondrial ribosomal protein L24)
- LOC145678
- ZNHIT3 (zinc finger HIT-type containing 3)
- PRAF2 (PRA1 domain family member 2)
- PPIA (peptidylprolyl isomerase A)
- PNOC (prepronociceptin)
- ATP2B1 (ATPase plasma membrane Ca2+ transporting 1)
- PPP2R5D (protein phosphatase 2 regulatory subunit B'delta)
- NEU2 (neuraminidase 2)
- CDYL (chromodomain Y like)
- EPS8 (EGFR pathway substrate 8, signaling adaptor)
- ASMTL (acetylserotonin O-methyltransferase like)
- OPRD1 (opioid receptor delta 1)
- PDE4DIP (phosphodiesterase 4D interacting protein)
- TDRD3 (tudor domain containing 3)
- KIF18B (kinesin family member 18B)
- KLRC3 (killer cell lectin like receptor C3)
- DLEC1 (DLEC1 cilia and flagella associated protein)
- CLOCK (clock circadian regulator)
- ZXDB (zinc finger X-linked duplicated B)
- NR2F6 (nuclear receptor subfamily 2 group F member 6)
- LOX (lysyl oxidase)
- CALU (calumenin)
- ITM2B (integral membrane protein 2B)
- DYRK2 (dual specificity tyrosine phosphorylation regulated kinase 2)
- IGFALS (insulin like growth factor binding protein acid labile subunit)
- SYNRG (synergin gamma)
- C11orf58 (chromosome 11 open reading frame 58)
- CYP1A2 (cytochrome P450 family 1 subfamily A member 2)
- DTX2 (deltex E3 ubiquitin ligase 2)
- KAT8 (lysine acetyltransferase 8)

Down-regulated or lower (132):
- ADAM10 (ADAM metallopeptidase domain 10)
- ADH7 (alcohol dehydrogenase 7 (class IV), mu or sigma polypeptide)
- AGK (acylglycerol kinase)
- AGRP (agouti related neuropeptide)
- AHNAK (AHNAK nucleoprotein)
- ALDOC (aldolase, fructose-bisphosphate C)
- ANG (angiogenin)
- ANKRD36BP2 (ankyrin repeat domain 36B pseudogene 2)
- ANXA11 (annexin A11)
- APRT (adenine phosphoribosyltransferase)
- ARG2 (arginase 2)
- ARHGAP32 (Rho GTPase activating protein 32)
- ARIH2 (ariadne RBR E3 ubiquitin protein ligase 2)
- ARRB2 (arrestin beta 2)
- ASAH1 (N-acylsphingosine amidohydrolase 1)
- ASMT (acetylserotonin O-methyltransferase)
- ATP2A3 (ATPase sarcoplasmic/endoplasmic reticulum Ca2+ transporting 3)
- ATP2C1 (ATPase secretory pathway Ca2+ transporting 1)
- ATP6V1D (ATPase H+ transporting V1 subunit D)
- ATRX (ATRX chromatin remodeler)
- ATXN7L1 (ataxin 7 like 1)
- BABAM2 (BRISC and BRCA1 A complex member 2)
- BBS4 (Bardet-Biedl syndrome 4)
- BSPRY (B-box and SPRY domain containing)
- BTC (betacellulin)
- CA7 (carbonic anhydrase 7)
- CADM4 (cell adhesion molecule 4)
- CALCA (calcitonin related polypeptide alpha)
- CALML5 (calmodulin like 5)
- CAMKK2 (calcium/calmodulin dependent protein kinase kinase 2)
- CAPNS1 (calpain small subunit 1)
- CAPRIN1 (cell cycle associated protein 1)
- CASP3 (caspase 3)
- CASP6 (caspase 6)
- CBFB (core-binding factor subunit beta)
- CCDC33 (coiled-coil domain containing 33)
- CCHCR1 (coiled-coil alpha-helical rod protein 1)
- CCNL1 (cyclin L1)
- CCT8 (chaperonin containing TCP1 subunit 8)
- CD3G (CD3 gamma subunit of T-cell receptor complex)
- CD4 (CD4 molecule)
- CD6 (CD6 molecule)
- CD7 (CD7 molecule)
- CD84 (CD84 molecule)
- CD86 (CD86 molecule)
- CD8A (CD8 subunit alpha)
- CD8B (CD8 subunit beta)
- CENPC (centromere protein C)
- CENPM (centromere protein M)
- CEP112 (centrosomal protein 112)
- CEP83 (centrosomal protein 83)
- CFLAR (CASP8 and FADD like apoptosis regulator)
- CHD3 (chromodomain helicase DNA binding protein 3)
- CHIC2 (cysteine rich hydrophobic domain 2)
- CLCN7 (Cl-/H+ antiporter 7)
- CNOT4 (CCR4-NOT transcription complex subunit 4)
- CNPPD1 (cyclin Pas1/PHO80 domain containing 1)
- COL4A3 (collagen type IV alpha 3 chain)
- COPB2 (coat protein complex I subunit beta 2)
- COQ8B (coenzyme Q8B)
- CPSF1 (cleavage and polyadenylation specific factor 1)
- CRB1 (crumbs cell polarity complex component 1)
- CRCT1 (cysteine rich C-terminal 1)
- CROCC (ciliary rootlet coiled-coil, rootletin)
- CSGALNACT2 (chondroitin sulfate N-acetylgalactosaminyltransferase 2)
- DAXX (death domain associated protein)
- DDR2 (discoidin domain receptor tyrosine kinase 2)
- DDX19A (DEAD-box helicase 19A)
- DEGS1 (delta 4-desaturase, sphingolipid 1)
- DENR (density regulated re-initiation and release factor)
- DKK3 (dickkopf Wnt signaling pathway inhibitor 3)
- DNAJA3 (DnaJ heat shock protein family (Hsp40) member A3)
- DSP (desmoplakin)
- DTYMK (deoxythymidylate kinase)
- EED (embryonic ectoderm development)
- EEF1D (eukaryotic translation elongation factor 1 delta)
- EGFR (epidermal growth factor receptor)
- EGR4 (early growth response 4)
- ELF5 (E74 like ETS transcription factor 5)
- ELK4 (ETS transcription factor ELK4)
- EML3 (EMAP like 3)
- ESS2 (ess-2 spliceosome associated protein)
- FAM120A (family with sequence similarity 120 member A)
- FAM13A (family with sequence similarity 13 member A)
- FBRS (fibrosin)
- FBXO11 (F-box protein 11)
- FBXW7 (F-box and WD repeat domain containing 7)
- GAR1 (GAR1 ribonucleoprotein)
- GNG11 (G protein subunit gamma 11)
- GNPDA1 (glucosamine-6-phosphate deaminase 1)
- GPD2 (glycerol-3-phosphate dehydrogenase 2)
- GPR161 (G protein-coupled receptor 161)
- GRB10 (growth factor receptor bound protein 10)
- GRK5 (G protein-coupled receptor kinase 5)
- HADHB (hydroxyacyl-CoA dehydrogenase trifunctional multienzyme complex subunit beta)
- HCG4 (HLA complex group 4)
- HEG1 (heart development protein with EGF like domains 1)
- HIKESHI (heat shock protein nuclear import factor hikeshi)
- HMG20B (high mobility group 20B)
- HNRNPH2 (heterogeneous nuclear ribonucleoprotein H2)
- HROB (homologous recombination factor with OB-fold)
- INPP1 (inositol polyphosphate-1-phosphatase)
- IPO13 (importin 13)
- JADE2 (jade family PHD finger 2)
- KAT6A (lysine acetyltransferase 6A)
- KLF9 (KLF transcription factor 9)
- KLHL21 (kelch like family member 21)
- LSR (lipolysis stimulated lipoprotein receptor)
- MNAT1 (MNAT1 component of CDK activating kinase)
- MYL9 (myosin light chain 9)
- NNT (nicotinamide nucleotide transhydrogenase)
- NPEPL1 (aminopeptidase like 1)
- NUP93 (nucleoporin 93)
- NUSAP1 (nucleolar and spindle associated protein 1)
- OXA1L (OXA1L mitochondrial inner membrane insertase)
- PAPPA2 (pappalysin 2)
- POP4 (POP4 ribonuclease P/MRP subunit)
- PSMD2 (proteasome 26S subunit ubiquitin receptor, non-ATPase 2)
- RHOV (ras homolog family member V)
- SCP2 (sterol carrier protein 2)
- SLC25A14 (solute carrier family 25 member 14)
- SORBS3 (sorbin and SH3 domain containing 3)
- STAT5B (signal transducer and activator of transcription 5B)
- TBP (TATA-box binding protein)
- TFDP1 (transcription factor Dp-1)
- TMCO1 (transmembrane and coiled-coil domains 1)
- TMEM97 (transmembrane protein 97)
- TSPAN6 (tetraspanin 6)
- TSR3 (TSR3 ribosome maturation factor)
- USP14 (ubiquitin specific peptidase 14)
- ZMYM2 (zinc finger MYM-type containing 2)
- ZNF862 (zinc finger protein 862)
